Organism: Homo sapiens
Source: Harmonizome dataset CMAP Signatures of Differentially Expressed Genes for Small Molecules
Set type: small molecule perturbation
Association: gene-small molecule associations by differential expression of gene following small molecule perturbation
Measurement: gene expression by microarray

Increased expression (100):
TSC22D2, KCTD12, ASB1, SMAD3, ZNF440, RXRB, CCNG2, PTGER3, FLRT2, TAPBP, GAST, CD3D, CA4, PPP1R12B, SLC30A3, N4BP2L1, DTNA, LAMB4, ADARB1, IFT27, DZIP3, IFIT1, ELK3, REEP2, SRSF5,
VASH2, FSCN3, TEF, SSX1, EVA1B, B3GNT4, KLHL24, EFNB3, LRCH4, GNAS, FCER1G, F13A1, JRK, NUDT18, KRT17, PBXIP1, SLC24A1, TM4SF4, YPEL1, DTNB, CLCN7, TSPAN9, RFPL1S, RPS28, MXD3,
GLB1L, ZSCAN2, KSR1, FLJ11710, EGFL7, DUX1, ADGRB3, SPRR2B, HOXD1, MCF2L, HOXA6, MTHFR, IFI6, MAPK14, CRLF2, TXNIP, XAF1, CYP1B1, XRCC4, FGF13, PLD1, MNDA, SPON1, SCUBE3, NR4A1,
ATP10B, PDE10A, SC5D, PAK5, TM4SF5, MDM2, PARVA, TFEB, NIPAL3, NEK9, CLEC11A, IL17RC, SPACA9, SPSB3, COL14A1, RLN1, PFKFB2, R3HDM1, VIM, PBX2, RARRES2, BST2, MYCN, CPS1, SMAD1

Decreased expression (99):
AEN, AKR1B1, AMT, ANXA2P3, ARID3B, BHLHE41, CABP2, CBL, CCDC71, CEP72, CFAP45, CHAC1, CHRNB2, CLIC2, COQ8B, CPED1, CTPS1, DBF4B, DDIT3, DENND5B, DVL1, ENTREP1, EPHA2, EPX, F9,
FAM184A, FLJ22184, FOSL1, FOXN2, FRMD1, GFI1, GJA9, GMIP, GNA15, HCFC2, HMOX1, HPN, HS3ST3A1, HYI, IBSP, IGSF6, IL2RB, ITIH2, JHY, KANSL1L, KCNN4, KDM8, KRT15, LINC00597, LLPH,
LOXL3, LZTS3, MPP3, MSI1, MTHFD2L, NFKBIL1, NIPSNAP3B, NOP2, OCA2, ONECUT1, OVOL1, OXCT2, PDK4, POM121L2, PPT2, PRB3, PROCR, PRSS22, RCBTB2, RNF43, ROBO3, RPL10L, SAG, SENP7, SERPINA5,
SLC12A8, SLC3A1, SLC9A1, SNTA1, STAG3, STAG3L4, STEAP1, TGFBR3, TMCC2, TNFSF9, TRAPPC14, TRMT9B, UBE2L6, UPK3B, USB1, UTP20, VIPR1, YY2, ZDHHC14, ZNF204P, ZNF205, ZNF350, ZNF711, ZNF787

Gene list: aciclovir-5643
